# ZFX (DataSet_02_172)

Organism: Homo sapiens
Source: KnockTF
Method: differential expression after knockdown or knockout of a transcription factor or cofactor; direction is not given

Most changed genes, in the source's order (500):
FSIP2, HFM1, SERPINA1, CALB1, CFAP276, XYLT1, FOXF2, ALDH1A1, GPRC5D, BCAR4, FAM194C, MYOT, SI, KLK11, SCNN1B, DPP10, CYP3A43, DRC11, FST, MYBPC2, RHCG, HOXD8, B3GALT5, RNU12, SSPN,
ZNF835, TGFB1, TUBB2B, CPLX2, OR2B2, FAM180A, CDKL4, VWA3B, DIO3, F7, ACTL6B, ACVRL1, ART3, CREB3L1, LINC03042, NTRK1, LOC100128239, GAGE10, KIRREL2, LOC285629, DDX4, CIMAP1D, LTF, CD79A, SYT13,
NACAD, ANKFN1, ZC3H11D, RPRM, LCNL1, LILRA6, HNF1B, CPO, DPYS, ALKAL2, OLIG1, COX7A1, PLA2G12B, CPA5, CCDC38, KRT15, RPS2P32, TBC1D26, AKR1C2, SYN1, GIPR, ATP6V0A4, SFRP4, ASPN, GAL3ST1,
POU2AF2, GAB3, RNF212, SLC24A5, MUC12, UGT1A10, PYCARD, PI3, USP50, CYP27A1, CDH5, HMOX1, RERG, KCNE4, GSG1L, EXD1, FNDC4, HDAC9, TWIST1, HTR3B, EDNRA, PI16, NHERF4, RNF151, RYR1,
CYP2A7, AKR1B10, DGKG, NDP, CDH6, CD86, HAVCR2, LAPTM5, PNLIP, CD109, ATP8B5P, HLA-DRB6, ADAMTS6, CST7, PCDHA6, CYTH4, STAC2, PDZD9, SLAMF8, SPMIP6, PRR25, PRR18, GPR132, ELOA3P, LOC100288570,
CYP4F12, HRCT1, CDH18, HLA-DOB, SHISA9, MT3, PRDM9, B3GNT8, S1PR5, IL10RA, ZIC1, SP5, FGF8, LTC4S, MRGPRE, HK3, CCKBR, CUX2, HOXC11, KCNC1, EPO, RAB33A, ADAM19, GALNT13, GRIK4,
SRSF12, TSPAN18, TENT5B, BCL6B, NPR1, RASGRP4, HSF5, KRT6B, OLFML2A, ZNF555, COL4A1, IGFL4, SLC6A10P, LOC338963, FLJ41941, PIGY, SGCG, MMP10, LBH, FAM149A, TBX22, CELF5, LAMC2, SLC39A5, OR2A20P,
LXN, ICAM4, FGF23, CPNE5, SH3RF2, LMOD2, CPM, SMOC2, HHIPL2, FHOD3, APOBEC3A, PTPRH, ANO1, C6orf141, SP140, TRIM31, CLIP4, ZNF521, CELF4, H4C12, ARAP3, CTSZ, TAC1, DKK3, SCGN,
OPRK1, PDYN, IL7, PLEK, A4GNT, GUCY1B2, NTRK3, MYLK3, BEST4, GPR17, NR1I2, SFRP2, TTBK1, ALLC, GJA1, SVOPL, ITIH3, PDZRN4, LRTM2, SFTPB, ACTBL2, UMOD, SH2D7, H2AC21, CFAP77,
ITPRIPL1, ELOA2, UGT1A6, ARHGAP23, IL5, RBP7, SLC38A8, VAMP5, TMEM132B, LINC02875, MSI1, LRRC10B, PRDM6, ZDHHC19, SACK1A, KIRREL3, SLC17A9, CBLN3, ANGPT2, COMP, PSORS1C1, SLC5A5, C3orf52, HNF1A, KIAA1755,
SHANK1, SCN3B, ODAD2, RHD, ADH1A, INSYN2B, OR6V1, LOC284344, CHST3, NCF2, UBE2L6, SMO, CCL27, FSTL4, HRH4, UGT2B4, TM6SF2, MYBPHL, DMBX1, JAM2, LRRC14B, SLC6A13, C3, CPA4, MPP1,
GCGR, TMED11P, H2AC18, MGP, DMRT1, TCP11L2, DIPK2B, VCX3A, FAM153A, CPSF4L, COPZ2, KNDC1, CD53, SOX18, ADAM32, SPI1, WNT9B, ASB4, MRC2, CNGB1, TP63, GLI2, EFR3B, SH2D3C, PDE6C,
PCDH11X, PHOX2B, RFX4, BACH2, MEP1A, HRH2, TEK, DBH, ZBP1, MASP1, MCHR1, SNAP25, MEIS2, MDFIC, CYP2C8, AQP10, GLRA1, SYTL5, IL18, KIF5A, WIF1, ACE, PLPP7, SLC18A2, SCARA5,
INPP5D, SP7, NEGR1, CATSPER1, TSPYL6, FES, PDE4B, TMPRSS12, HEATR4, ELAVL3, ADH1B, PIWIL2, KCNMB2, MMP17, TMEM213, PCDHA13, MAGEA9B, MIMT1, GDF15, TBXA2R, TWSG1, AKR1B1, BATF2, MBOAT4, OAS1,
ITGAM, FBXO6, FRAS1, CD300C, LHFPL1, PXT1, STX1B, LY96, ARHGAP40, DBIL5P2, TBX2, LRRC32, TMEM40, DDI2, ZNF619, CAPN8, SNORA74A, CYFIP2, GOLGA6B, NPM2, IQUB, LINGO1, MAGI2, SPNS3, PRRT4,
CCDC80, ASB9, CRYBA1, PDC, RASGEF1B, FAM171B, TDO2, CALB2, CATSPERE, DMD, SEBOX, IFIT2, ATP5F1EP2, HNF4G, SIX3, GCKR, ADRA1A, HVCN1, GPR18, MGAT3, TNFRSF18, ANKRD52, TSLP, NCAM1, MGAT5B,
TMEM169, CDKN2B-AS1, ARNT2, SH2D2A, POU4F3, RBP1, TNFSF11, PRICKLE1, PKD1L1, CLIC6, TBXT, FILIP1L, KRT75, PDE7B, PIWIL3, SPATA21, C11orf96, FABP12, MFSD2B, FAM66E, TWIST2, INMT, SERPINB8, FAM66B, TLR6,
PEAR1, PHYHD1, FAM131C, MORN5, PELI3, TMEM106A, IFIT5, COXFA4L3, RNF112, DUSP15, TEKT2, RGN, LRRC43, CXCR2, NOTUM, ZFX, NEURL3, TGM4, STMN4, MATK, CPAMD8, PRKG2, NLRP7, EPHA10, SERPINE3,
SOCS6, NECAB1, ATP1B2, LMOD3, NIBAN3, SFTPC, SLIRP-OT1, XAGE1B, PCGF5, STON1-GTF2A1L, NELL2, ZNF319, GLTPD2, ESRRB, CCR7, ALB, MSMP, NOTCH4, TERC, FAM41C, SOX6, CCL20, CLEC18A, MEI1, GALNT6,
IGSF22, HBE1, POMGNT1, FUT6, ATF7IP2, IRX2, KIF26A, UGT1A1, C1orf162, GPR153, TMOD2, MYO15A, HBA1, PEDS1, ANXA1, CIMIP2C, BIRC3, GJB6, GCM1, HTR2B, RGS11, HIGD1B, RNF183, SYNGR4, FBP1
